Gene list: GENES_CORRELATED_WITH_YAP1_DEPENDENCY
Species: Homo sapiens
Database: MSigDB 2026.2.Hs, computational perturbation signatures
Description: Genes correlated with the sensitivity to CRISPR knockdown of gene YAP1. The procedure to generate this gene set is as follows: we began by generating a CRISPR sensitivity vector using the negative relative cell viability readouts from the DepMap CRISPR screen (release 25Q3, Broad Institute) for gene YAP1. We aligned this dependency data with DepMap global mRNA expression data (CCLE mRNA, release 25Q3), retaining only the 1,106 cell lines present in both datasets. The overlapping samples were randomly partitioned into a Training Set (66%) and a Test Set (34%). Using an information-theoretic association metric, we quantified the association between the CRISPR dependency target and the mRNA expression of every gene in the training set. This process ranked genes based on how closely their expression aligned with the specific gene YAP1 CRISPR dependency. Subsequently, we performed a gene set optimization procedure. Using varying numbers of the top-ranked genes we constructed candidate gene signatures. We then computed the association of their ssGSEA-derived enrichment scores against the CRISPR target, and identified the gene set size that maximized the association score in the training data. This procedure defined the final genetic perturbation-based gene set for gene YAP1. Finally, we validated the gene set against the target in the test set to ensure it exceeded a minimum association threshold (0.20).

Members (55):
ADAM9, ADM, AGRN, AJUBA, AMOTL2, ANKRD1, ANXA3, AP1M2, ATP8B1, BCL9L, BMP4, CAVIN1, CCN1, CLIC3, DDAH1, EDN1, EPHA2, ERBB2, FLNB, GAS6, GPRC5A, JPH2, KISS1, KRT18, KRT8,
LASP1, MICAL2, MSLN, NECTIN2, NR2F2, NXNL2, OCLN, OLR1, PPIC, PPP1R13L, PSG5, PTPN21, RASSF7, SDC4, SGMS2, SH2D4A, SIM2, SP6, STYK1, TAX1BP3, TBC1D2, TEAD3, TENT5B, TMEM40, TNFAIP1,
TPM1, TRIP10, TUFT1, WWC1, YAP1
